Organism: Homo sapiens
Source: Enrichr library RNAseq Automatic GEO Signatures Human
Set type: genes differentially expressed between conditions of a GEO RNA-seq study

Up-regulated or higher (250):
ABAT, ABCB1, AC255361.1, AKAP13, AL513122.1, ANK1, ANKRD1, ANXA1, ANXA2, AP003419.11, ARC, ARID1A, ATF5, B4GALT5, BAMBI, BASP1, BAZ1A, BECN1, BIRC6, BLOC1S5-TXNDC5, BMPER, BRD2, BTN2A1, C3orf38, CA2,
CALCB, CALCOCO1, CALR, CARMIL2, CCDC50, CCDC82, CD44, CDKN1A, CDKN2B, CDKN2C, CEMIP2, CEP350, CERT1, CHD8, CLU, CMPK2, COL12A1, COL17A1, CPEB4, CREBBP, CSF3, CYLD, DAB1, DHRS2, DNAJA1,
DNAJB4, DPYSL3, DST, DTX3L, DUSP1, DYNC1H1, EEF1A2, EIF4G2, ELOA, EMILIN2, ENC1, ENO1P1, EP300, EPAS1, ETV4, ETV5, FAM13B, FAT4, FBN1, FGF13, FGFR3, FILIP1L, FLNA, FN1, GATA2,
GBF1, GOLGA3, GOLGB1, GPHRB, GPR50, H1-2, H2AC11, H2AC19, H2AC6, H2BC11, H2BC12, H2BC21, H2BC5, H3C10, H3C14, H3C15, H4C15, H4C8, H4C9, HCG27, HEATR5A, HECTD1, HECTD4, HERC1, HERC2,
HERC2P2, HEXIM1, HMOX1, HOXD10, HSPA8, HTT, HUWE1, ID1, ID2, ID3, ID4, IGF2, INA, ISY1-RAB43, ITGAV, KCNC3, KCNMA1, KIF4A, KIF5C, KMT2C, KMT2D, LAMB3, LMTK2, LPCAT1, LRRC37A,
LYPD1, MACF1, MAFB, MAGEA2B, MAP1A, MAP3K9, MARF1, MDN1, MEPCE, MINDY3, MKI67, MMP2, MSX2, MT-ND2, MT-ND3, MTRNR2L12, MYO10, NBPF10, NBPF14, NBPF20, NBR1, NCOA1, NEU1, NFAT5, NFE2L1,
NKTR, NOMO3, NPTX2, NR3C1, NXF1, OAS3, PAX5, PCNT, PCSK7, PDPK1, PEDS1-UBE2V1, PFDN4, PIGG, PLCL1, PLXNA3, POLR2A, PPP1R13B, PRKCB, PRRC2B, PRSS23, RAB31, RBM25, RCBTB2, RGPD5, RNF145,
RP11-2C24.9, RP11-529K1.3, RRP12, RUNX1, RYBP, RYR2, SAMD11, SAMD9, SAT1, SCG3, SDSL, SECISBP2L, SELENOT, SERPINH1, SERTAD1, SGK1, SHB, SHCBP1, SHISA2, SKIL, SLC5A3, SLIT2, SMAD6, SMAD7, SMG1,
SMG1P3, SON, SPAG5, SPEN, SPTAN1, SRCAP, SRP9P1, SRRM2, SRSF6, STX3, SUPT5H, SUPT6H, SYNE2, SYTL5, TAB3, TACC1, TBX3, TCTA, TET3, TFIP11, TIAM1, TJP2, TMEM132E, TNC, TREX1,
TRRAP, TTN, TUFT1, TVP23C-CDRT4, UBC, UBR4, UHMK1, UNC13A, UNC5B, UTP20, VCP, VPS18, WDR1, WNK1, ZCCHC12, ZFYVE1, ZNF107, ZNF134, ZNF268, ZNF28, ZNF480, ZNF503, ZNF654, ZNF85, ZSWIM6

Down-regulated or lower (250):
AARS1, ABCA2, ABCA3, AC002310.11, AC010970.2, ADAM11, ADAP1, ADAP2, ADCY3, AIF1L, AK4, ALDH1A2, ALDH1L2, ALDH2, AMIGO3, AMOT, ANKS6, ANXA6, ARL2, ASIC1, ASNS, ATF4, B4GALNT4, BCAT1, BHLHE40,
BNIP3, BRSK2, BTBD2, BTN3A2, CAPN2, CARM1, CBS, CCNG1, CCNI, CDCA7, CEBPB, CFAP97, CKMT1A, CKMT1B, CRTAP, CSPG5, CTSC, CYP51A1, DBNDD1, DBNDD2, DDIT4, DFFA, DHCR7, DHRS7, DHTKD1,
DIRAS1, EEF1A1, EEF1G, EEF2, EEF2K, EIF3L, EIF4B, EIF4EBP1, F2R, FADS1, FADS2, FBL, FHL1, FKBP10, FLOT2, FNDC10, FOXB1, GABRB3, GDPD1, GJA1, GLA, GNAZ, GNG4, GPC3, GPR160,
GSTP1, HADH, HIP1, HMGA1, HNRNPA1, IARS1, IDH2, IGFBP2, INSIG1, IRS4, ITPR3, JUN, JUND, KCNQ2, LAPTM4B, LDHA, LINGO1, LITAF, LOC102724560, LPAR3, LRATD2, LRP11, LRRC20, LRRC75A, LTA4H,
MACROH2A2, MATK, MGARP, MGAT3, MID1IP1, MKX, MSI1, MSMO1, MTA1, MTHFD1L, MTHFD2, MYB, MYC, MYCL, NAP1L1, NCS1, NDRG3, NEFM, NFIX, NID1, NIPSNAP1, NIPSNAP2, NME4, NOP53, NPTX1,
NREP, NRN1, PABPC1, PALM, PCK2, PDE9A, PHGDH, PIK3R3, PODXL, PPA2, PPDPF, PRSS12, PSAT1, PSPH, PTGES3, PTK7, PTMA, PTPN18, PTPRF, PTPRU, PYCR1, PYGL, QPRT, RAB4A, RABGGTB,
RACK1, RARG, RGMA, RGS10, RHOT1, RPL10, RPL10A, RPL12, RPL13, RPL13A, RPL14, RPL15, RPL18A, RPL22, RPL23A, RPL23AP42, RPL27A, RPL29, RPL3, RPL30, RPL32, RPL36A, RPL4, RPL41, RPL5,
RPL7, RPL7A, RPL8, RPL9, RPLP0, RPLP1, RPLP2, RPS10, RPS16, RPS18, RPS19, RPS2, RPS23, RPS25, RPS29, RPS2P5, RPS3, RPS3A, RPS4X, RPS6, RPS8, RPSA, SCD, SEPTIN3, SH2D5,
SHANK3, SHMT2, SLC11A2, SLC18B1, SLC1A3, SLC25A23, SLC25A6, SLC27A2, SLC29A1, SLC33A2, SLC37A4, SLC39A10, SLC39A14, SLC47A1, SLC6A15, SLC6A6, SLC7A11, SLC7A5, SNRPA, SORD, SOX4, SPRY1, SQLE, SREBF1, SREBF2,
STC2, SUCLG2, SULF1, SYNGR1, TBX1, TEX15, TFRC, THEM6, TMEM97, TMT1A, TNS3, TOMM20, TP53I11, TPT1, TRAP1, TRIB1, TRIM65, TSC22D3, TSPAN7, TSPO, TUBB, UCK2, VKORC1L1, XPOT, ZIC3

Set: Rbm25 Inclusion Alternatively Exons GSE89140 4
Study: GSE89140
